Organism: Mus musculus
Source: Enrichr library RNAseq Automatic GEO Signatures Mouse
Set type: genes differentially expressed between conditions of a GEO RNA-seq study

Up-regulated or higher (250):
Abca2 Acadl Acox1 Acss2 Adam8 Adamts10 Adamts14 Ahdc1 Akt2 Alpk2 Anxa4 Aoah Aph1b Arap1 Arhgef12 Armcx3 Asph Atp6v0d1 B3gnt8 B4galnt4 Baiap2 Bhlhe41 Brwd1 Cacna1g Capn5
Casp3 Cass4 Ccno Cd1d1 Cd244a Cd24a Cdc20b Cdc50a Cers6 Chst11 Clec2l Cltb Coq10b Coxfa4l3 Cpt2 Crat Creld2 Ctla2a Ctsd Cyb561a3 Dab2ip Dapk1 Dapp1 Ddx10 Dennd3
Dhrs11 Dmpk Dmwd Dnajb4 Dnajb6 Dock5 Dock8 Dusp18 Eef2k Ehbp1l1 Ehd1 Emp1 Epas1 Epn2 Erfe Errfi1 Esm1 Evpl Fads2 Fads3 Fbxo30 Fcer1g Filip1 Fkbp11 Foxo3
Gaa Galnt10 Gas7 Gatm Gcnt1 Gm10735 Gm16327 Gm16328 Gm16329 Gna15 Gns Gpr15 Gpr171 Gpx8 Gstm1 Gstm5 Gsto1 Gzma Gzmb Gzmc H6pd Havcr2 Hid1 Hmgcs1 Hmox1
Hook1 Hpgds Hspb1 Htra3 Icos Ifitm1 Igha Igsf3 Il7r Impact Irak2 Irf4 Jup Kcnh2 Kcnq5 Kctd11 Khdc1a Khdc1b Khdc1c Kif13b Krabd3 Lacc1 Lamp2 Lclat1 Lgals3
Lgmn Lmna Lonp1 Lrrk1 Lyn Lzts1 Man2a2 Man2b2 Manba Map1b Map3k20 Map4k3 Mapkapk2 Megf9 Meis3 Metrnl Mgat3 Mgrn1 Mink1 Mpp2 Mt2 Mxd1 Myo1e Nckap1 Nherf2
Nr2f6 Nrgn Optn Os9 P3h4 Pald1 Pals1 Pcyt1a Pde5a Pdia5 Pdia6 Pdxdc1 Pgghg Pi4k2a Pik3cb Pik3r6 Pkhd1l1 Plcg2 Pld2 Plekhg5 Plekho1 Podn Ppfibp1 Ppp2r2c Ppy
Pram1 Prdm1 Prdx1 Prf1 Psmb3 Psmc4 Psmd13 Psme4 Ptgis Ptk2 Ptpn3 Ptprj Rab11a Rab27a Raet1d Raet1e Rap1gap2 Rbl2 Rbpj Reep5 Rfk Rhbdf2 Ric1 Ripk2 Rnh1
Rrbp1 Rreb1 S100a6 Sack1g Sash1 Scn1b Septin8 Serpinb9 Slc24a3 Lat2 Smpdl3b Snx18 Soat1 Acat2 Speer1i Spg21 Sqstm1 Srgn Srxn1 Ston2 Sub1 Sult4a1 Suox Synm Syt12
Tbx21 Me1 Tent5c Tle3 Tmbim4 Tmem38a Tmsb4x Tnfrsf8 Trim66 Trp53inp2 Ttyh2 Tubb2a Tubb6 Tyrobp Ubc Vash1 Vat1 Vcl Wdr1 Wdr95 Yap1 Zfp57 Zfp820 Zwint Zyx

Down-regulated or lower (250):
2510009E07Rik, AB124611, Abca3, Acsl3, Ada, Adap1, Adgre5, Aff3, Akap19, Antxr2, Arfgef3, Arhgap4, Arhgef18, Arhgef3, Arl2bp, Asap1, Ass1, Atp2b1, Atp2b4, AW549877, Axl, Bach2, BC035044, Bid, Bmp2k,
Bsn, Calcrl, Cbfa2t3, Cd101, Cd160, Cd2, Cd226, Cd37, Cd5, Cd6, Cd84, Cd93, Cd96, Cdkn2a, Cdkn2b, Cep55, Clptm1l, Cntrob, Coro2a, Crim1, Crmp1, Csk, Ctss, Cxcr3, Cxcr6,
Cyria, Degs1, Dgka, Dgkd, Hrh2, Dip2a, Dkkl1, Dnah8, Dnajc27, Dnmt3a, Dok2, Dph5, Dpp4, Dtx3l, Dusp6, Edaradd, Ehd3, Elk4, Enah, Enc1, Epsti1, Espn, Exd2, F2rl1, Fam169b,
Fam185a, Fas, Fignl1, Fut4, Fut8, Fyb1, Fyn, Gbp2, Gbp7, Gbp9, Gcnt4, Gfm2, Gimap3, Gimap4, Gimap6, Gimap7, Gm12250, Gm26920, Gmfg, Gpcpd1, Gprin3, Gramd2b, Grap, Gtf2a2, Gusb,
Gvin3, Haus3, Heg1, Hemk1, Hic1, Hip1, Hivep3, Ifi203, Ifi206, Ifi208, Ifi27, Ifi47, Ifnar2, Ifngr2, Igfbp4, Igtp, Iigp1, Iigp1c, Il10rb, Il16, Inf2, Inpp4b, Ipcef1, Iqsec1, Irf5,
Irgm2, Itgae, Itgb1, Itih5, Kbtbd11, Kcna3, Kcnk5, Klrd1, Lcp2, Leprotl1, Limd2, Lpcat1, Lrch3, Ltb, Ly6c2, Lyst, Maml3, Mbnl1, Mef2a, Mfhas1, Mgst2, Mical2, Mon1b, Myo1f, Nek6,
Nfatc1, Nrros, Nsmce1, Ogfrl1, Pdcd4, Peak1, Plac8, Plcb2, Plcg1, Pld4, Plxnc1, Plxnd1, Poglut1, Polm, Polr3k, Mbp, Psen2, Ptger2, Ptger3, Ptp4a3, Ptpn18, Ptpn6, Pwwp3a, Rab23, Raf1,
Rapgef6, Rasgrf2, Rasgrp2, Rcbtb2, Rcsd1, Resf1, Retreg1, Rftn1, Rgcc, Rigi, Rnpepl1, Rps27rt, Rxra, Samd9l, Sla, Serpina3f, Serpina3g, Setbp1, Sh2b3, Sh3pxd2a, Sidt1, Slamf1, Slamf6, Slc14a1, Slc17a9,
Slc60a1, Slc7a1, Slfn1, Sms, St14, St8sia1, St8sia4, Stap1, Stat1, Stk10, Stk26, Susd3, Syt11, Tab2, Taf1d, Tarbp1, Tbxa2r, Tdrp, Tecpr1, Tespa1, Tgtp1, Tle4, Tlr1, Tlr12, Tmem154,
Tmem229b, Tnfsf11, Tnfsf8, Tox, Tpst1, Trbc2, Treml2, Trgc1, Trgc2, Trgc4, Trgv2, Trim24, Trp53inp1, Tsnax, Ttc39b, Ttc7b, Usp45, Utrn, Vmn2r84, Xrcc6, Ywhab, Zbtb18, Zfp280b, Zfp287, Znrf1

Gene list: Levels Runx3 Culture Ctl GSE106107 1
Study: GSE106107
